Gene list: MGS1328 Murine male age10to12w diaphragm v gastroc GSE9954
Species: Mus musculus
Database: Enrichr library SysMyo Muscle Gene Sets
Study: GSE9954
Set type: genes differentially expressed in disease samples or models against controls
Resource: http://sys-myo.rhcloud.com/

Down-regulated or lower (131):
2310030G06Rik, 2310040G24Rik, 3000002C10Rik, 9230111E07Rik, Abca8a, Abracl, Adamtsl3, Agmo, Agtr1a, Airn, Akr1b7, Amer1, Antxr2, Arb2a, Arfgap3, Armcx2, Asb3, Atp1b4, AY761184, Bcl2, Bkgd, Casp2, Cbr2, Cchcr1, Ccng2,
Ccnk, Cd34, Cd48, Cdkn2c, Cfap20, Cfh, Cks1b, Cldn5, Cnbp, Csad, Ctbs, Ctps2, Cwc22, Cxcl17, Diaph2, Dnah11, Dnajc12, Dusp10, Dync2li1, Ecm1, Egr1, Enpp2, Erap1, Faap20, Fam117a,
Fbp2, Fdft1, Flacc1, Fzd7, Garem1, Gm26879, Gnpda2, Gorab, Gsn, Hdac9, Hhex, Hmgn3, Hprt1, Ift88, Il20, Impdh2-ps, Kdm1b, Krt73, Krtap21-1, Lamtor5, Lgalsl, Lgmn, Lmo2, Lrrc2, Lum,
Marcksl1, Mdfic, Mmd, Mocos, Morrbid, Mpeg1, Mrc1, Mttp, Myoc, Ncapg2, Nipsnap3b, Nudt16, Or51e1, Pde3b, Pdia5, Plscr4, Pold3, Prl3d1, Prune1, Rab2a, Rabl3, Ralgapa2, Ran, Rlig1, Rpap2,
Rpap3, Rps14, S100a4, Serpinb1a, Serpinb9, Sestd1, Slc23a4, Slc35d1, Slc45a1, Snrnp40, Snrpb2, Sod1, Stambp, Synj1, Taf1b, Tgfb2, Thnsl1, Tmem123, Trp53bp1, Tspan7, Tubgcp5, Txndc12, Vma21, Vmn1r58, Vps26c,
Yes1, Ypel5, Zdhhc20, Zfp429, Zfp53, Zfp667
